# CPC009 PC3 24H-BRD-K40955748-10.0

Organism: Homo sapiens
Source: Enrichr library LINCS L1000 Chem Pert
Set type: genes differentially expressed after treatment with a drug or compound
Resource: https://clue.io/

Up-regulated or higher (53):
- PTGDR (prostaglandin D2 receptor)
- C5 (complement C5)
- TACC2 (transforming acidic coiled-coil containing protein 2)
- DNAI2 (dynein axonemal intermediate chain 2)
- ATP6AP2 (ATPase H+ transporting accessory protein 2)
- ALMS1 (ALMS1 centrosome and basal body associated protein)
- ALDH3A1 (aldehyde dehydrogenase 3 family member A1)
- AKAP13 (A-kinase anchoring protein 13)
- BAHCC1 (BAH domain and coiled-coil containing 1)
- ANP32A (acidic nuclear phosphoprotein 32 family member A)
- HEMK1 (HemK methyltransferase 1, mitochondrial release factors N(5)-glutamine)
- KRT12 (keratin 12)
- CAPZA2 (capping actin protein of muscle Z-line subunit alpha 2)
- ATP2B1 (ATPase plasma membrane Ca2+ transporting 1)
- FBXL12 (F-box and leucine rich repeat protein 12)
- DNAJC6 (DnaJ heat shock protein family (Hsp40) member C6)
- PRR5 (proline rich 5)
- MYLK (myosin light chain kinase)
- SNCA (synuclein alpha)
- ZWINT (ZW10 interacting kinetochore protein)
- CPNE6 (copine 6)
- COCH (cochlin)
- ASMTL (acetylserotonin O-methyltransferase like)
- ALOX5AP (arachidonate 5-lipoxygenase activating protein)
- HNRNPH3 (heterogeneous nuclear ribonucleoprotein H3)
- PTPRF (protein tyrosine phosphatase receptor type F)
- CDH3 (cadherin 3)
- PTK2B (protein tyrosine kinase 2 beta)
- MTERF3 (mitochondrial transcription termination factor 3)
- IGHM (immunoglobulin heavy constant mu)
- ASB4 (ankyrin repeat and SOCS box containing 4)
- NOP14-AS1 (NOP14 antisense RNA 1)
- SNHG20 (small nucleolar RNA host gene 20)
- ABI2 (abl interactor 2)
- UBQLN2 (ubiquilin 2)
- GCLC (glutamate-cysteine ligase catalytic subunit)
- CLDN18 (claudin 18)
- HSD17B11 (hydroxysteroid 17-beta dehydrogenase 11)
- H2BC8 (H2B clustered histone 8)
- GRID2 (glutamate ionotropic receptor delta type subunit 2)
- MAIP1 (matrix AAA peptidase interacting protein 1)
- CEP72 (centrosomal protein 72)
- ASRGL1 (asparaginase and isoaspartyl peptidase 1)
- APOE (apolipoprotein E)
- ADH5 (alcohol dehydrogenase 5 (class III), chi polypeptide)
- C2CD5 (C2 calcium dependent domain containing 5)
- DRD2 (dopamine receptor D2)
- ATF1 (activating transcription factor 1)
- CD33 (CD33 molecule)
- OLFM1 (olfactomedin 1)
- DIPK2B (divergent protein kinase domain 2B)
- CDC14A (cell division cycle 14A)
- CYP4A11 (cytochrome P450 family 4 subfamily A member 11)

Down-regulated or lower (7):
- MPP3 (MAGUK p55 scaffold protein 3)
- ARHGAP25 (Rho GTPase activating protein 25)
- CYP2A7 (cytochrome P450 family 2 subfamily A member 7)
- HFE (homeostatic iron regulator)
- TOR1AIP1 (torsin 1A interacting protein 1)
- ASPH (aspartate beta-hydroxylase)
- EED (embryonic ectoderm development)
